Gene set: AIRE KO MOUSE GSE30129 CREEDSID GENE 1676
Species: Mus musculus
Database: Enrichr library TF Perturbations Followed by Expression
Study: GSE30129
Set type: genes differentially expressed after knockdown, knockout, mutation or overexpression of the named gene
Resource: http://www.ncbi.nlm.nih.gov/geo/

Up-regulated or higher (279):
Actr6, Adck1, Adgrg1, Ahsp, Alas2, Aldh2, Aldh3b1, Alox15, Alox5, Alox5ap, Ank1, Anln, Anxa2, Ap1g2, Aqp1, Aqp9, Arhgap19, Arrdc4, Atf3, Atp1a3, Aurkb, Bhlhe40, Blvrb, Bmpr1a, C3,
C5ar1, Camp, Casp1, Cbr4, Ccl3, Ccl4, Ccna2, Ccnb2, Ccr5, Ccrl2, Cd180, Cd24a, Cd33, Cd44, Cd74, Cd79a, Cdca3, Cdk1, Cdkn1a, Ceacam1, Chst11, Ckap4, Clec12a, Cpa3, Csf2ra,
Csf2rb, Ctla4, Ctse, Ctsg, Ctsh, Cxcl10, Cxcl2, Cxcr2, Cxcr3, Cxcr5, Cybb, Cyp17a1, Cyp27a1, Ddx3y, Dlg5, Dmrta1, Dus2, Ecm2, Elane, Entpd1, Eomes, F13a1, Fads2, Fam78b, Farp1,
Fcer1g, Fcgr2b, Fcgr4, Fcrla, Fgr, Fhdc1, Flt3, Fn1, Fosb, Gadd45b, Gadd45g, Gapt, Gas7, Gem, Grn, Gsap, Gsto1, Gtpbp10, GVINP1, Gypa, Gzmb, Gzmk, Gzmm, H1f0, H2ac4,
H2az1, H4c2, H4c6, Heatr9, Hemgn, Hmbs, Hmmr, Hopx, Hp, Hspa1b, Ier3, Ifi30, Ifitm1, Ifitm2, Ifitm3, Ifng, Ighg3, Ighm, Igkc, Igkj1, Igsf6, Il12rb2, Il15ra, Il18rap, Il2ra,
Irf4, Irf8, Itgam, Itgax, Jchain, Kcnj8, Kcnk5, Kdm5d, Kel, Klrc1, Klrc3, Klrk1, Kmo, Krtap20-2, Krtap4-1, Lce1b, Lcn2, Lgals3, Lilra6, LILRB1, Lilrb4a, Lix1, Lmo2, Lpin1, Lrg1,
Lrrk1, Lta, Ltf, Ly6d, Ly86, Lyn, Map3k8, Mef2c, Mfsd2a, Mir223, Mki67, Mmp8, Mmp9, Mpeg1, Mpo, Mpv17l2, MT2A, Myadm, Myb, Myo1f, Napsa, Ncapg2, Ncr1, Nfkbid, Nfkbie,
Nfkbiz, Nprl3, Nr1i3, NR1I4, Nr2f6, Nr4a1, Nr4a2, Nsl1, Nxpe2, Osbpl3, Pdzk1ip1, Pglyrp1, Phlda1, Pik3ap1, Pilra, Plbd1, Pld4, Plek, Plk1, Pltp, Pou6f1, Ppm1j, Prg2, Prl, Prtn3,
Psma2, Ptprj, Qrfp, Rhag, Rhd, Rilpl2, Rnase6, Rnf157, Rnf39, Rnf43, Rny3, Rpa3, Rpl10l, Rrm2, Rsad2, Runx2, Ryk, S100a1, S100a4, S100a6, S100a8, S100a9, S1pr5, Samd3, Sash3,
Cd36, Scart1, Scpep1, Selp, Sirpa, Slamf7, Slc10a4, Slc14a1, Slc4a1, Slc6a9, Smim3, Smpdl3b, Smr3a, Snca, Snora70, Snord118, Snord14e, Snord33, Spag5, Spi1, Sptb, St3gal5, Stom, Sulf2, Syk,
Tbx21, Tcf4, Tgfbi, Thbs1, Tigit, Tmem163, Tnfrsf9, Tpx2, Trav12-2, Trem1, Tsen15, Tsen2, Tshz3, Tspan33, Tspan4, Tspo2, Ttc39b, Txk, Tyrobp, Ube2c, Ube2l6, Unc93b1, Utf1, Uty, Xcl1,
Zbtb10, Zdhhc2, Zeb2, Zik1

Down-regulated or lower (90):
- Abca1 (ATP-binding cassette, sub-family A member 1)
- Ccr9 (C-C motif chemokine receptor 9)
- Actc1 (actin, alpha, cardiac muscle 1)
- Acvrl1 (activin A receptor, type II-like 1)
- Ahdc1 (AT hook, DNA binding motif, containing 1)
- Angel1 (angel homolog 1)
- Ankrd55 (ankyrin repeat domain 55)
- Ar (androgen receptor)
- Arhgap31 (Rho GTPase activating protein 31)
- Astn2 (astrotactin 2)
- Bace1 (beta-site APP cleaving enzyme 1)
- Bbs10 (Bardet-Biedl syndrome 10)
- Camkk1 (calcium/calmodulin-dependent protein kinase kinase 1, alpha)
- Cd86 (CD86 antigen)
- Cpm (carboxypeptidase M)
- Crtc3 (CREB regulated transcription coactivator 3)
- Cul7 (cullin 7)
- Cyb561d1 (cytochrome b-561 domain containing 1)
- Dag1 (dystroglycan 1)
- Ddit4 (DNA-damage-inducible transcript 4)
- Dpysl2 (dihydropyrimidinase-like 2)
- Dtx1 (deltex 1, E3 ubiquitin ligase)
- Dvl2 (dishevelled segment polarity protein 2)
- Eng (endoglin)
- Extl3 (exostosin-like glycosyltransferase 3)
- Gpr68 (G protein-coupled receptor 68)
- Gria3 (glutamate receptor, ionotropic, AMPA3 (alpha 3))
- Gsdma (gasdermin A)
- Gstz1 (glutathione transferase zeta 1 (maleylacetoacetate isomerase))
- Hyls1 (HYLS1, centriolar and ciliogenesis associated)
- Icosl (icos ligand)
- Ifi209 (interferon activated gene 209)
- Ifit1 (interferon-induced protein with tetratricopeptide repeats 1)
- Igf1r (insulin-like growth factor I receptor)
- Itgae (integrin alpha E, epithelial-associated)
- Kdm5c (lysine demethylase 5C)
- Klf17 (Kruppel-like transcription factor 17)
- Krtap5-1 (keratin associated protein 5-1)
- Lhfpl5 (lipoma HMGIC fusion partner-like 5)
- Lrig1 (leucine-rich repeats and immunoglobulin-like domains 1)
- Lrrc47 (leucine rich repeat containing 47)
- Mir383 (microRNA 383)
- Mir675 (microRNA 675)
- Mtss1 (MTSS I-BAR domain containing 1)
- Nab2 (Ngfi-A binding protein 2)
- Nanos1 (nanos C2HC-type zinc finger 1)
- Nckap1 (NCK-associated protein 1)
- Neto2 (neuropilin (NRP) and tolloid (TLL)-like 2)
- Oas2 (2'-5' oligoadenylate synthetase 2)
- Oasl2 (2'-5' oligoadenylate synthetase-like 2)
- Osbpl11 (oxysterol binding protein-like 11)
- Pde3b (phosphodiesterase 3B, cGMP-inhibited)
- Pepd (peptidase D)
- Ggt1 (gamma-glutamyltransferase 1)
- Phf23 (PHD finger protein 23)
- Phlpp1 (PH domain and leucine rich repeat protein phosphatase 1)
- Plekho1 (pleckstrin homology domain containing O1)
- Pmepa1 (prostate transmembrane protein, androgen induced 1)
- Prdm15 (PR domain containing 15)
- Prss43 (serine protease 43)
- Pyy (peptide YY)
- Rab11fip1 (RAB11 family interacting protein 1 (class I))
- Rflnb (refilin B)
- Rfx7 (regulatory factor X, 7)
- Rtn4rl1 (reticulon 4 receptor-like 1)
- Scarna13 (small Cajal body-specific RNA 13)
- Scn2b (sodium channel, voltage-gated, type II, beta)
- Acat2 (acetyl-Coenzyme A acetyltransferase 2)
- Spen (spen family transcription repressor)
- Sprr1b (small proline-rich protein 1B)
- St8sia1 (ST8 alpha-N-acetyl-neuraminide alpha-2,8-sialyltransferase 1)
- Stab2 (stabilin 2)
- Stk38l (serine/threonine kinase 38 like)
- Terf2ip (telomeric repeat binding factor 2, interacting protein)
- Tet1 (tet methylcytosine dioxygenase 1)
- Tgfbr3 (transforming growth factor, beta receptor III)
- Timp2 (tissue inhibitor of metalloproteinase 2)
- Tmem184b (transmembrane protein 184b)
- Trat1 (T cell receptor associated transmembrane adaptor 1)
- Trpv5 (transient receptor potential cation channel, subfamily V, member 5)
- Tspan5 (tetraspanin 5)
- Ttc7 (tetratricopeptide repeat domain 7)
- Tuft1 (tuftelin 1)
- Tyw2 (tRNA wybutosine-synthesizing protein 2)
- Usp18 (ubiquitin specific peptidase 18)
- Usp31 (ubiquitin specific peptidase 31)
- Xist (inactive X specific transcripts)
- Xkrx (XK related, X-linked)
- Zc3h10 (zinc finger CCCH type containing 10)
- Zc3h12b (zinc finger CCCH-type containing 12B)
